Organism: Homo sapiens
Source: Harmonizome dataset PerturbAtlas Signatures of Differentially Expressed Genes for Gene Perturbations
Set type: gene perturbation
Association: gene-gene perturbation associations by differential expression of gene A following perturbation of gene B
Measurement: gene expression by RNA-seq

Increased expression (100):
SAMD14, ASTN1, DLD, ERI2, LRRC47, TUBA1C, MACROH2A1, HCN3, SLC19A1, PRR29, TSTD2, UBXN11, OBSCN, ZNF740, SPATA31C1, NAV2, EEF1A1, PSMF1, RIOX2, MPPE1, SLC26A1, TANC2, INPP5D, MYH13, ZC3H14,
MROH1, DAPK3, VSIG2, SNX24, TSPEAR, TONSL, PTPRB, RPL27A, CCDC152, SZT2, CACNA1A, ACTR3C, ARHGAP45, APEX2, THUMPD1, CGREF1, DDB1, APC2, TICRR, SOFU1, POLH, RNF224, OR10Z1, OR52A5, DUOXA2,
WNT2B, PCCB, PPP1R16A, FAM228B, RABL6, FES, TSPAN4, MRPS18C, SLC34A3, SELENOP, SLC25A45, TMEM213, NOXO1, ASH2L, VIPR2, MAN1B1, RNH1, TNRC6C, C11orf21, DNAAF3, CTNS, MGAT3, SLC46A1, CYSRT1, AIMP2,
STAG3, IGSF22, HEXIM1, ACTL9, UBXN6, ATP5F1E, MTREX, ANKS1B, HYI, ITGA7, COA3, OGG1, ZNF627, FANCA, SLC24A5, IMPDH2, NOC2L, NFIX, RHOC, INSL6, SLC9A3, B4GALT3, PTOV1, DPAGT1, PTCH1

Decreased expression (100):
RAB31, DCAF6, SPC24, PSMB7, CERT1, UQCC2, CDC42SE1, AFAP1, CTSB, RAPSN, NOL7, ECHDC2, MROH5, BRD7, UFSP2, NTSR1, HDDC2, HDLBP, LHFPL5, DHX8, MNMIP1, NECAB1, LDLRAD2, JMJD1C, PNCK,
ZNF446, UQCC6, CIAO3, GPR137, EPHA1, APOM, ATXN2, ANGPTL8, TFIP11, TCP1, PEX14, SNRNP35, SAR1B, TAF9B, NCAPG, STAT5A, UQCC3, SH2D7, ATP6V1C2, PKD2L2, BLTP3A, COL5A1, CARD14, BTD, BMP6,
SHLD2, DIMT1, SLC39A4, KIFC2, UTS2B, PIGL, PDHX, DNASE1, PHACTR1, RNF34, GPLD1, OXSM, PACS2, IFT20, ZEB1, CSKMT, C10orf95, IGF2BP3, PLA2G6, ZNF154, RNF207, LRRC41, DOP1A, KLC3, NUDT19,
SLC9A5, SLC22A23, ACTN4, TRIM37, FBXL15, FBXO44, FAM222B, USP24, CCDC18, SATB2, BCCIP, SMARCB1, FARP1, ZNF596, ZFHX3, VTI1B, GJD3, MPIG6B, CDKN2C, TECPR1, ZNF706, FAHD1, SIK2, SLC5A10, POMGNT1

Gene set: Perturb_10165_KD_DOT1L_SRP292382
KD perturbation targeting DOT1L in K562 cell line (Study accession: SRP292382) (PerturbAtlas)
